Organism: Homo sapiens
Source: Harmonizome dataset CMAP Signatures of Differentially Expressed Genes for Small Molecules
Set type: small molecule perturbation
Association: gene-small molecule associations by differential expression of gene following small molecule perturbation
Measurement: gene expression by microarray

Increased expression (98):
- APBA1 (amyloid beta precursor protein binding family A member 1)
- ARVCF (ARVCF delta catenin family member)
- ATP9A (ATPase phospholipid transporting 9A)
- BMP5 (bone morphogenetic protein 5)
- BST2 (bone marrow stromal cell antigen 2)
- CA5B (carbonic anhydrase 5B)
- CACNA1G (calcium voltage-gated channel subunit alpha1 G)
- CASP10 (caspase 10)
- CD58 (CD58 molecule)
- CFHR2 (complement factor H related 2)
- CFLAR (CASP8 and FADD like apoptosis regulator)
- CHMP6 (charged multivesicular body protein 6)
- CLPS (colipase)
- CLSTN3 (calsyntenin 3)
- COL5A1 (collagen type V alpha 1 chain)
- CRYBB2P1 (crystallin beta B2 pseudogene 1)
- DDX17 (DEAD-box helicase 17)
- DIAPH1 (diaphanous related formin 1)
- EHMT1 (euchromatic histone lysine methyltransferase 1)
- ELK1 (ETS transcription factor ELK1)
- ENTPD1 (ectonucleoside triphosphate diphosphohydrolase 1)
- EPS8L1 (EPS8 signaling adaptor L1)
- ERG (ETS transcription factor ERG)
- EVA1B (eva-1 homolog B)
- EVI5 (ecotropic viral integration site 5)
- EXO5 (exonuclease 5)
- FAIM2 (Fas apoptotic inhibitory molecule 2)
- FBXO31 (F-box protein 31)
- FER (FER tyrosine kinase)
- FNDC3A (fibronectin type III domain containing 3A)
- GABBR2 (gamma-aminobutyric acid type B receptor subunit 2)
- GNG7 (G protein subunit gamma 7)
- GPC3 (glypican 3)
- GRIK5 (glutamate ionotropic receptor kainate type subunit 5)
- GSTCD (glutathione S-transferase C-terminal domain containing)
- GYG2 (glycogenin 2)
- HIC2 (HIC ZBTB transcriptional repressor 2)
- HOXC10 (homeobox C10)
- HOXC11 (homeobox C11)
- ICAM1 (intercellular adhesion molecule 1)
- IFI6 (interferon alpha inducible protein 6)
- IFIT1 (interferon induced protein with tetratricopeptide repeats 1)
- IFITM1 (interferon induced transmembrane protein 1)
- INO80D (INO80 complex subunit D)
- IQSEC2 (IQ motif and Sec7 domain ArfGEF 2)
- IRF9 (interferon regulatory factor 9)
- ISG15 (ISG15 ubiquitin like modifier)
- KCNN4 (potassium calcium-activated channel subfamily N member 4)
- KLHL28 (kelch like family member 28)
- KLK5 (kallikrein related peptidase 5)
- KRT6B (keratin 6B)
- LOC284244
- LPIN2 (lipin 2)
- LRRC23 (leucine rich repeat containing 23)
- LZTS3 (leucine zipper tumor suppressor family member 3)
- MAP4 (microtubule associated protein 4)
- MDM2 (MDM2 proto-oncogene)
- MMRN2 (multimerin 2)
- MXD4 (MAX dimerization protein 4)
- MYOF (myoferlin)
- NPFFR1 (neuropeptide FF receptor 1)
- OAS1 (2'-5'-oligoadenylate synthetase 1)
- ONECUT1 (one cut homeobox 1)
- PBXIP1 (PBX homeobox interacting protein 1)
- PCLO (piccolo presynaptic cytomatrix protein)
- PDE3B (phosphodiesterase 3B)
- PDGFA (platelet derived growth factor subunit A)
- PIP5K1C (phosphatidylinositol-4-phosphate 5-kinase type 1 gamma)
- PKLR (pyruvate kinase L/R)
- PLCD1 (phospholipase C delta 1)
- PLK4 (polo like kinase 4)
- PLSCR3 (phospholipid scramblase 3)
- POLR2J4 (RNA polymerase II subunit J4 (pseudogene))
- PTCH2 (patched 2)
- QKI (QKI, KH domain containing RNA binding)
- RAB6B (RAB6B, member RAS oncogene family)
- REST (RE1 silencing transcription factor)
- RETREG1 (reticulophagy regulator 1)
- SEMA4F (ssemaphorin 4F)
- SFTPA2 (surfactant protein A2)
- SH3BP2 (SH3 domain binding protein 2)
- SLC15A2 (solute carrier family 15 member 2)
- SP110 (SP110 nuclear body protein)
- SPPL2B (signal peptide peptidase like 2B)
- STAB2 (stabilin 2)
- STK3 (serine/threonine kinase 3)
- SUGP1 (SURP and G-patch domain containing 1)
- SUN1 (Sad1 and UNC84 domain containing 1)
- TIMM17A (translocase of inner mitochondrial membrane 17A)
- TNFAIP2 (TNF alpha induced protein 2)
- UBE3A (ubiquitin protein ligase E3A)
- UEVLD (UEV and lactate/malate dehyrogenase domains)
- VAMP4 (vesicle associated membrane protein 4)
- VPS39 (VPS39 subunit of HOPS complex)
- WDR62 (WD repeat domain 62)
- ZBTB48 (zinc finger and BTB domain containing 48)
- ZER1 (zyg-11 related cell cycle regulator)
- ZNF771 (zinc finger protein 771)

Decreased expression (98):
UBXN2B FLT4 GUSBP3 GLB1L2 HOXA5 CDKN1A IRF6 HIVEP1 ZNF787 PTCD2 XRCC1 SLC36A1 WLS BBS7 GADD45G LRRC8E MTHFSD SCGB2A2 DVL1 RPL23AP7 RAPGEF6 CHST7 ZNF74 DDIT3 FYCO1
CWC25 GNE FGGY CNKSR1 ZNF813 IMPACT CLCN5 PGBD5 ZNF586 ZNF219 EEF1AKMT3 UGGT2 SLC20A2 BAX SEZ6L2 PCNX4 IL15RA PRRG1 IPO13 MTCL1 STBD1 MNX1 GATB FOSL1 EPPK1
SYCP2 RANBP17 UBQLN4 CEMIP2 GNG4 RPAP1 GRINA POMT2 OSMR OPA3 RAB5B GLS2 ANKFY1 ZNF768 FIP1L1 ULBP2 HIRA MC1R ZNF672 COX6A2 RBL1 AKTIP AKT1 COBL CDR2L
ZNF430 RGS17 TRMT2A IL12RB1 RPAIN HINFP MFSD12 AEN SECTM1 RCBTB1 MBTD1 ARHGAP45 SPATA7 NDE1 TAGLN PARG AXIN1 PILRB SLC25A40 ANXA2P3 KCNMB3 DYNC2H1 EIF5A2

Gene set: bupropion-6256
